Organism: Homo sapiens
Source: Harmonizome dataset Tahoe Therapeutics Tahoe 100M Perturbation Atlas
Set type: drug perturbation
Association: gene-drug perturbation associations by differential expression of gene following drug perturbation
Measurement: gene expression by RNA-seq

Increased expression (100):
- ETNK1 (ethanolamine kinase 1)
- ARHGEF12 (Rho guanine nucleotide exchange factor 12)
- EEF2 (eukaryotic translation elongation factor 2)
- DIAPH3 (diaphanous related formin 3)
- CD46 (CD46 molecule)
- ESYT2 (extended synaptotagmin 2)
- UBA6 (ubiquitin like modifier activating enzyme 6)
- RICTOR (RPTOR independent companion of MTOR complex 2)
- ROBO1 (roundabout guidance receptor 1)
- ABHD2 (abhydrolase domain containing 2, acylglycerol lipase)
- BCL2L1 (BCL2 like 1)
- OGA (O-GlcNAcase)
- PDE8A (phosphodiesterase 8A)
- SPRED2 (sprouty related EVH1 domain containing 2)
- SNX9 (sorting nexin 9)
- B4GALT5 (beta-1,4-galactosyltransferase 5)
- BRWD3 (bromodomain and WD repeat domain containing 3)
- ZNF292 (zinc finger protein 292)
- PTEN (phosphatase and tensin homolog)
- TXNIP (thioredoxin interacting protein)
- BIRC6 (baculoviral IAP repeat containing 6)
- ITPR2 (inositol 1,4,5-trisphosphate receptor type 2)
- SCAF11 (SR-related CTD associated factor 11)
- MGAT5 (alpha-1,6-mannosylglycoprotein 6-beta-N-acetylglucosaminyltransferase)
- AFDN (afadin, adherens junction formation factor)
- VMP1 (vacuole membrane protein 1)
- SETD5 (SET domain containing 5)
- SBF2 (SET binding factor 2)
- RASSF6 (Ras association domain family member 6)
- FYN (FYN proto-oncogene, Src family tyrosine kinase)
- PPP2R2A (protein phosphatase 2 regulatory subunit Balpha)
- NUP58 (nucleoporin 58)
- COG5 (component of oligomeric golgi complex 5)
- PABPC1 (poly(A) binding protein cytoplasmic 1)
- USP9X (ubiquitin specific peptidase 9 X-linked)
- RPS6KA3 (ribosomal protein S6 kinase A3)
- USP3 (ubiquitin specific peptidase 3)
- NKTR (natural killer cell triggering receptor)
- KDM6A (lysine demethylase 6A)
- PTPN14 (protein tyrosine phosphatase non-receptor type 14)
- AVL9 (AVL9 cell migration associated)
- ADAM17 (ADAM metallopeptidase domain 17)
- GOLGA4 (golgin A4)
- WDFY2 (WD repeat and FYVE domain containing 2)
- MARCHF6 (membrane associated ring-CH-type finger 6)
- USP34 (ubiquitin specific peptidase 34)
- LRCH1 (leucine rich repeats and calponin homology domain containing 1)
- KMT2C (lysine methyltransferase 2C)
- ARGLU1 (arginine and glutamate rich 1)
- MYH9 (myosin heavy chain 9)
- CEMIP2 (cell migration inducing hyaluronidase 2)
- NDUFV2 (NADH:ubiquinone oxidoreductase core subunit V2)
- LUC7L3 (LUC7 like 3 pre-mRNA splicing factor)
- PROX1 (prospero homeobox 1)
- SREK1 (splicing regulatory glutamic acid and lysine rich protein 1)
- PTPN12 (protein tyrosine phosphatase non-receptor type 12)
- ITGB1 (integrin subunit beta 1)
- SEMA3A (semaphorin 3A)
- RB1CC1 (RB1 inducible coiled-coil 1)
- TMEM41B (transmembrane protein 41B)
- ADAM9 (ADAM metallopeptidase domain 9)
- NCKAP1 (NCK associated protein 1)
- CEP95 (centrosomal protein 95)
- PIK3C2A (phosphatidylinositol-4-phosphate 3-kinase catalytic subunit type 2 alpha)
- ZDHHC20 (zDHHC palmitoyltransferase 20)
- MSN (moesin)
- PAFAH1B1 (platelet activating factor acetylhydrolase 1b regulatory subunit 1)
- CKAP5 (cytoskeleton associated protein 5)
- VGLL4 (vestigial like family member 4)
- TGFBR2 (transforming growth factor beta receptor 2)
- GLG1 (golgi glycoprotein 1)
- ZFAND3 (zinc finger AN1-type containing 3)
- AOPEP (aminopeptidase O (putative))
- YEATS2 (YEATS domain containing 2)
- ITGA6 (integrin subunit alpha 6)
- OXR1 (oxidation resistance 1)
- MIS18BP1 (MIS18 binding protein 1)
- PHC3 (polyhomeotic homolog 3)
- XPO1 (exportin 1)
- RNF43 (ring finger protein 43)
- CARD16 (caspase recruitment domain family member 16)
- TRPC4AP (transient receptor potential cation channel subfamily C member 4 associated protein)
- RTN4 (reticulon 4)
- PPP2R5C (protein phosphatase 2 regulatory subunit B'gamma)
- RAB6A (RAB6A, member RAS oncogene family)
- FAR1 (fatty acyl-CoA reductase 1)
- TNKS (tankyrase)
- PNN (pinin, desmosome associated protein)
- PHIP (PHIP subunit of CUL4-Ring ligase complex)
- FOXJ3 (forkhead box J3)
- CUL3 (cullin 3)
- WAC (WW domain containing adaptor with coiled-coil)
- UBR5 (ubiquitin protein ligase E3 component n-recognin 5)
- BAZ2A (bromodomain adjacent to zinc finger domain 2A)
- NEK7 (NIMA related kinase 7)
- MARK3 (microtubule affinity regulating kinase 3)
- HELZ (helicase with zinc finger)
- HSD17B12 (hydroxysteroid 17-beta dehydrogenase 12)
- SREBF2 (sterol regulatory element binding transcription factor 2)
- SP3 (Sp3 transcription factor)

Decreased expression (100):
ROBO2, HSP90AA1, PTMA, TPT1, GAPDH, NAV2, INTS6, EZR, TMSB10, CCND1, RPL35A, VCL, CDH13, SDK1, SLC5A3, RPS6, ACTG1, RPL23, RPS8, RPS24, ASPH, MRPS6, NKD1, RPLP1, ANXA2,
ADGRL2, VIM, LDHA, EMP1, ANO1, SLC38A2, SKAP1, KRT18, RPS12, SQSTM1, RPL26, S100A10, RAD51B, WWOX, CDK6, SLC2A3, PDE4D, RPL12, RABGEF1, AHNAK, ZBTB20, HNRNPA2B1, LOC102724023, RPL37A, RPS19,
BACE2, EXOC4, RPL19, AGAP1, RPS27A, SERPINE1, MAML2, RPL34, RPL9, MT2A, RPS25, IMMP2L, TRMT11, LMNA, RPL31, LRMDA, RALY, UBAP2, ZFP36L1, FRMD5, KRT8, FTL, RPL38, CUX1, SERINC5,
GMDS, TPM4, RPS23, MYOF, GNB1, FHIT, HSPD1, RPL11, HSP90B1, PTPRN2, RPL36A, NPAS2, YWHAB, HMGB1, RACK1, SPDYA, TAS2R14, EGR1, NAP1L1, MSI2, RPS3, RPLP2, RPL5, SLC1A5, RPL27A

Gene set: Methyl aminolevulinate (hydrochloride)_SW480
Methyl aminolevulinate (hydrochloride) perturbation in SW480 cell line (Tahoe Therapeutics)
